Organism: Homo sapiens
Source: Harmonizome dataset Tahoe Therapeutics Tahoe 100M Perturbation Atlas
Set type: drug perturbation
Association: gene-drug perturbation associations by differential expression of gene following drug perturbation
Measurement: gene expression by RNA-seq

Increased expression (100):
- AKAP12 (A-kinase anchoring protein 12)
- HSP90AB1 (heat shock protein 90 alpha family class B member 1)
- DCBLD2 (discoidin, CUB and LCCL domain containing 2)
- HSP90AA1 (heat shock protein 90 alpha family class A member 1)
- PLAT (plasminogen activator, tissue type)
- HSP90B1 (heat shock protein 90 beta family member 1)
- ITGA2 (integrin subunit alpha 2)
- MT2A (metallothionein 2A)
- MYADM (myeloid associated differentiation marker)
- PRRC2C (proline rich coiled-coil 2C)
- CENPF (centromere protein F)
- PALM2AKAP2 (PALM2 and AKAP2 fusion)
- SMC4 (structural maintenance of chromosomes 4)
- HDAC9 (histone deacetylase 9)
- ASPH (aspartate beta-hydroxylase)
- CD44 (CD44 molecule (IN blood group))
- PLOD2 (procollagen-lysine,2-oxoglutarate 5-dioxygenase 2)
- NUCKS1 (nuclear casein kinase and cyclin dependent kinase substrate 1)
- DOCK5 (dedicator of cytokinesis 5)
- PTPN14 (protein tyrosine phosphatase non-receptor type 14)
- CALM1 (calmodulin 1)
- MSN (moesin)
- CALM2 (calmodulin 2)
- CSTB (cystatin B)
- SON (SON DNA and RNA binding protein)
- DST (dystonin)
- MKI67 (marker of proliferation Ki-67)
- ALCAM (activated leukocyte cell adhesion molecule)
- TOP2A (DNA topoisomerase II alpha)
- RHOBTB3 (Rho related BTB domain containing 3)
- GOLGB1 (golgin B1)
- WWTR1 (WW domain containing transcription regulator 1)
- BPTF (bromodomain PHD finger transcription factor)
- LAMB1 (laminin subunit beta 1)
- LRRFIP1 (LRR binding FLII interacting protein 1)
- ANKRD11 (ankyrin repeat domain 11)
- VMP1 (vacuole membrane protein 1)
- TPR (translocated promoter region, nuclear basket protein)
- TPM3 (tropomyosin 3)
- TFPI (tissue factor pathway inhibitor)
- RND3 (Rho family GTPase 3)
- EIF2AK2 (eukaryotic translation initiation factor 2 alpha kinase 2)
- NFE2L1 (NFE2 like bZIP transcription factor 1)
- HNRNPU (heterogeneous nuclear ribonucleoprotein U)
- RRBP1 (ribosome binding protein 1)
- CSNK1A1 (casein kinase 1 alpha 1)
- SET (SET nuclear proto-oncogene)
- EFNA5 (ephrin A5)
- DEK (DEK proto-oncogene)
- AKAP9 (A-kinase anchoring protein 9)
- NAP1L1 (nucleosome assembly protein 1 like 1)
- TIMP2 (TIMP metallopeptidase inhibitor 2)
- DSPP (dentin sialophosphoprotein)
- EIF5B (eukaryotic translation initiation factor 5B)
- BAZ1B (bromodomain adjacent to zinc finger domain 1B)
- HNRNPA2B1 (heterogeneous nuclear ribonucleoprotein A2/B1)
- RPS2 (ribosomal protein S2)
- MCL1 (MCL1 apoptosis regulator, BCL2 family member)
- SMAD3 (SMAD family member 3)
- PITPNC1 (phosphatidylinositol transfer protein cytoplasmic 1)
- RPS6 (ribosomal protein S6)
- CDH13 (cadherin 13)
- TMF1 (TATA element modulatory factor 1)
- YWHAE (tyrosine 3-monooxygenase/tryptophan 5-monooxygenase activation protein epsilon)
- MBNL1 (muscleblind like splicing regulator 1)
- JMJD1C (jumonji domain containing 1C)
- PRPF40A (pre-mRNA processing factor 40A)
- SEPTIN7 (septin 7)
- CEP350 (centrosomal protein 350)
- HSPD1 (heat shock protein family D (Hsp60) member 1)
- VCL (vinculin)
- SIPA1L3 (signal induced proliferation associated 1 like 3)
- PBX3 (PBX homeobox 3)
- ATRX (ATRX chromatin remodeler)
- ASH1L (ASH1 like histone lysine methyltransferase)
- BOD1L1 (biorientation of chromosomes in cell division 1 like 1)
- SQSTM1 (sequestosome 1)
- EIF3A (eukaryotic translation initiation factor 3 subunit A)
- PDLIM5 (PDZ and LIM domain 5)
- KPNA4 (karyopherin subunit alpha 4)
- NPM1 (nucleophosmin 1)
- SPDL1 (spindle apparatus coiled-coil protein 1)
- SP100 (SP100 nuclear body protein)
- CDC42BPA (CDC42 binding protein kinase alpha)
- TUT7 (terminal uridylyl transferase 7)
- GOLM2 (golgi membrane protein 2)
- BCL2L1 (BCL2 like 1)
- GLIS3 (GLIS family zinc finger 3)
- IFI16 (interferon gamma inducible protein 16)
- HERC4 (HECT and RLD domain containing E3 ubiquitin protein ligase 4)
- RPS12 (ribosomal protein S12)
- ABL2 (ABL proto-oncogene 2, non-receptor tyrosine kinase)
- STAT1 (signal transducer and activator of transcription 1)
- DNAJC5 (DnaJ heat shock protein family (Hsp40) member C5)
- ANKRD12 (ankyrin repeat domain 12)
- DNMBP (dynamin binding protein)
- RPLP2 (ribosomal protein lateral stalk subunit P2)
- MB21D2 (Mab-21 domain containing 2)
- ZSWIM6 (zinc finger SWIM-type containing 6)
- ERBIN (erbb2 interacting protein)

Decreased expression (100):
- SERPINE1 (serpin family E member 1)
- SPARC (secreted protein acidic and cysteine rich)
- TMSB10 (thymosin beta 10)
- IGFBP3 (insulin like growth factor binding protein 3)
- ABCA1 (ATP binding cassette subfamily A member 1)
- ABI3BP (ABI family member 3 binding protein)
- FBN1 (fibrillin 1)
- COL5A1 (collagen type V alpha 1 chain)
- ADAMTS6 (ADAM metallopeptidase with thrombospondin type 1 motif 6)
- LOX (lysyl oxidase)
- THBS2 (thrombospondin 2)
- LOXL2 (lysyl oxidase like 2)
- VIM (vimentin)
- FN1 (fibronectin 1)
- COL8A1 (collagen type VIII alpha 1 chain)
- DLG1 (discs large MAGUK scaffold protein 1)
- COL1A2 (collagen type I alpha 2 chain)
- COL5A2 (collagen type V alpha 2 chain)
- SOD2 (superoxide dismutase 2)
- KCNQ5 (potassium voltage-gated channel subfamily Q member 5)
- ZFP36L1 (ZFP36 like 1 zinc finger CCCH-type)
- SEMA5A (semaphorin 5A)
- AKT3 (AKT serine/threonine kinase 3)
- AUTS2 (activator of transcription and developmental regulator AUTS2)
- MSI2 (musashi RNA binding protein 2)
- S100A6 (S100 calcium binding protein A6)
- PKM (pyruvate kinase M1/2)
- PODXL (podocalyxin like)
- SCD (stearoyl-CoA desaturase)
- ZC3HAV1 (zinc finger CCCH-type containing, antiviral 1)
- RSAD2 (radical S-adenosyl methionine domain containing 2)
- SUCNR1 (succinate receptor 1)
- HLA-B (major histocompatibility complex, class I, B)
- DIRAS3 (DIRAS family GTPase 3)
- SLC5A3 (solute carrier family 5 member 3)
- FTH1 (ferritin heavy chain 1)
- CACNA2D3 (calcium voltage-gated channel auxiliary subunit alpha2delta 3)
- UBC (ubiquitin C)
- HSPA5 (heat shock protein family A (Hsp70) member 5)
- SLC39A11 (solute carrier family 39 member 11)
- NDRG1 (N-myc downstream regulated 1)
- CD109 (CD109 molecule)
- DKK1 (dickkopf Wnt signaling pathway inhibitor 1)
- ANXA2 (annexin A2)
- FSTL1 (follistatin like 1)
- TPM1 (tropomyosin 1)
- KCNMA1 (potassium calcium-activated channel subfamily M alpha 1)
- SLC38A1 (solute carrier family 38 member 1)
- TNS3 (tensin 3)
- P4HA2 (prolyl 4-hydroxylase subunit alpha 2)
- WARS1 (tryptophanyl-tRNA synthetase 1)
- AHNAK (AHNAK nucleoprotein)
- TNFRSF10B (TNF receptor superfamily member 10b)
- DKK3 (dickkopf Wnt signaling pathway inhibitor 3)
- AFF4 (ALF transcription elongation factor 4)
- LOC112694756 (uncharaterized LOC112694756)
- TAGLN2 (transgelin 2)
- FLNA (filamin A)
- ADAM9 (ADAM metallopeptidase domain 9)
- LMNA (lamin A/C)
- PGK1 (phosphoglycerate kinase 1)
- MRPS6 (mitochondrial ribosomal protein S6)
- SAR1A (secretion associated Ras related GTPase 1A)
- ADM (adrenomedullin)
- ANKRD10 (ankyrin repeat domain 10)
- COPA (coat protein complex I subunit alpha)
- SERPINE2 (serpin family E member 2)
- ERO1A (endoplasmic reticulum oxidoreductase 1 alpha)
- S100A4 (S100 calcium binding protein A4)
- IFITM1 (interferon induced transmembrane protein 1)
- SORBS2 (sorbin and SH3 domain containing 2)
- INSIG1 (insulin induced gene 1)
- JAZF1 (JAZF zinc finger 1)
- SDK1 (sidekick cell adhesion molecule 1)
- OASL (2'-5'-oligoadenylate synthetase like)
- BHLHE40 (basic helix-loop-helix family member e40)
- TMSB4X (thymosin beta 4 X-linked)
- TNIP1 (TNFAIP3 interacting protein 1)
- RBMS3 (RNA binding motif single stranded interacting protein 3)
- SBF2 (SET binding factor 2)
- COL3A1 (collagen type III alpha 1 chain)
- ZBTB20 (zinc finger and BTB domain containing 20)
- HLA-E (major histocompatibility complex, class I, E)
- WTAP (WT1 associated protein)
- DYNC1H1 (dynein cytoplasmic 1 heavy chain 1)
- P4HA1 (prolyl 4-hydroxylase subunit alpha 1)
- RHOQ (ras homolog family member Q)
- ESYT2 (extended synaptotagmin 2)
- SH3BP5 (SH3 domain binding protein 5)
- ARL15 (ARF like GTPase 15)
- FLNB (filamin B)
- ITGA5 (integrin subunit alpha 5)
- KRT81 (keratin 81)
- CRIM1 (cysteine rich transmembrane BMP regulator 1)
- DPYSL3 (dihydropyrimidinase like 3)
- INSIG2 (insulin induced gene 2)
- COL6A1 (collagen type VI alpha 1 chain)
- SCARB2 (scavenger receptor class B member 2)
- DDIT4 (DNA damage inducible transcript 4)
- IL7R (interleukin 7 receptor)

Gene list: Azithromycin (hydrate)_A-172
Azithromycin (hydrate) perturbation in A-172 cell line (Tahoe Therapeutics)
